Organism: Homo sapiens
Source: Harmonizome dataset CM4AI KOLF21J CRISPRi Gene Perturbation Atlas
Set type: gene perturbation
Association: gene-gene perturbation associations by differential expression of gene A following perturbation of gene B
Measurement: gene expression by RNA-seq

Increased expression (257):
ARHGDIG, ADRB1, HK3, TBX10, TUBA4B, GPRC5D, NUPR1, RASGRP3, CAGE1, CYS1, ADRB2, PRR4, PLET1, NPPA, SLAMF1, C6orf163, HSD17B13, CD300LF, USP50, PTGER4, TAS2R19, PHOX2A, ETV3L, TMEM89, MYBPHL,
LRRC8C-DT, FGL2, COL15A1, LONRF3, NANOS2, CABP4, PNOC, CELF3, PRELP, SLC22A16, NTRK1, TMPRSS11F, PRDM13, HLX, LAPTM5, SLC28A3, ROBO4, GNLY, RGPD4, HES7, C19orf67, NOTUM, BIRC7, PBOV1, GPR22,
BIRC3, SLC23A3, PECAM1, TNFAIP3, CIITA, ADH1A, KCNJ1, HES3, OR2AG1, EDDM3A, NOD2, MYBPC3, ADTRP, CXorf65, VSTM2A, PERM1, ADGB, SLC22A10, PPIAP39, PROP1, CAPN9, TMIGD1, FMO2, NEURL3, XKR3,
VSIG8, TRPA1, PRDM6, CNTN6, ST6GALNAC1, MT3, TEX13C, PPDPFL, ODAPH, CALHM5, CBLIF, G6PC1, TMEM275, SEPTIN6, HTD2, MISP3, PRG4, PCDHGC4, ARHGEF38, WASH8P, BHLHA9, IL31RA, WNT11, IRF5, PTPRH,
PTPRC, SLC35D3, TMEM229A, TBX4, PIWIL3, TMEM119, NPIPB8, OOSP1, ABHD15, PTH, UTS2, ATP2B3, S100G, CCR7, GJD2, FAM153A, LGALS2, TMIGD2, UBQLN3, OTC, S100A14, AQP8, RTBDN, GOLGA6C, NIPAL4,
TAF7L, RSPH10B, EFCAB9, EBLN1, PRSS51, BOLL, FCN1, PRR23A, CYBB, CMTM5, KRT17, DES, GAGE10, ENTPD8, MUC13, TEKT5, TF, RGS4, CCNA1, PPP1R27, EVI2A, CCDC177, LRRC24, CFI, ART1,
ITGB7, DMRTA2, RGCC, HOPX, SLC22A24, OR52E6, FBXO47, PCDHA11, FAM135B, ASTL, LRRC19, TCOF1, PRRX1, LRRC31, CHAT, TRPM8, TRPM1, TRPM2, RTP3, FXYD4, NFE2, SAE1, CLEC2B, MMEL1, METTL21C,
PRSS21, POTEI, RTP5, LVRN, GALNT5, DCST1, HAND1, APOL3, ASCL2, CD8A, CRYAA, PRB3, NTF4, TAPT1, LILRB3, HLA-DPA1, RNF121, PLCB3, GLIS3, XRCC4, EOGT, CDHR3, HLA-DQB1, C19orf73, IER3IP1,
GUCY1A2, RHCE, ACSL1, PDHA1, SNX16, ZSWIM7, ANTKMT, BRPF3, ZNF2, SDHC, FAM90A1, PLGLB1, ZNF300, CCHCR1, UBE2J2, RIOK3, SCN1A, IL5, VN1R1, PARP3, TTC3, RIN1, ZCCHC4, DDAH2, PDSS2,
DTD1, KIF2C, TXNRD3, NFKBIA, ZNF668, CERCAM, ZNF582, CYP4Z1, RIPOR1, ZNF471, MFSD11, NCBP2AS2, ERRFI1, PDS5B, FHIT, SLC25A27, ZFPL1, NAA50, METTL3, PIGK, TIMM17A, SLC1A1, VPS51, NEBL, TSPEAR,
CLN6, NABP2, FLT3, TET2, ANKRD50, NAA15, DDI2

Decreased expression (122):
- CD52 (CD52 molecule)
- RP1L1 (RP1 like 1)
- CYP2B6 (cytochrome P450 family 2 subfamily B member 6)
- RAMP3 (receptor activity modifying protein 3)
- OR6A2 (olfactory receptor family 6 subfamily A member 2)
- MLANA (melan-A)
- LINC02798 (long independently transcribed non-coding RNA 2798)
- BATF2 (basic leucine zipper ATF-like transcription factor 2)
- SSUH2 (ssu-2 homolog)
- CALCA (calcitonin related polypeptide alpha)
- KLF1 (KLF transcription factor 1)
- TNFSF13 (TNF superfamily member 13)
- CNTN3 (contactin 3)
- C10orf67 (chromosome 10 open reading frame 67)
- SP100 (SP100 nuclear body protein)
- DAND5 (DAN domain BMP antagonist family member 5)
- GMFG (glia maturation factor gamma)
- GPD1L (glycerol-3-phosphate dehydrogenase 1 like)
- ADH6 (alcohol dehydrogenase 6 (class V))
- NRXN2 (neurexin 2)
- UPB1 (beta-ureidopropionase 1)
- SCLT1 (sodium channel and clathrin linker 1)
- TNFRSF13C (TNF receptor superfamily member 13C)
- POU5F2 (POU domain class 5, transcription factor 2)
- NTRK2 (neurotrophic receptor tyrosine kinase 2)
- MFAP4 (microfibril associated protein 4)
- RAB36 (RAB36, member RAS oncogene family)
- GPR34 (G protein-coupled receptor 34)
- TEKT2 (tektin 2)
- SLC39A5 (solute carrier family 39 member 5)
- C2orf72 (chromosome 2 open reading frame 72)
- RASL11A (RAS like family 11 member A)
- SCUBE2 (signal peptide, CUB domain and EGF like domain containing 2)
- GDPD3 (glycerophosphodiester phosphodiesterase domain containing 3)
- PVALEF (parvalbumin like EF-hand containing)
- LYPD1 (LY6/PLAUR domain containing 1)
- IL1A (interleukin 1 alpha)
- PCDHGA7 (protocadherin gamma subfamily A, 7)
- FAIM2 (Fas apoptotic inhibitory molecule 2)
- CCDC27 (coiled-coil domain containing 27)
- MPZL3 (myelin protein zero like 3)
- MYO3B (myosin IIIB)
- FTL (ferritin light chain)
- POU5F1 (POU class 5 homeobox 1)
- GARS1 (glycyl-tRNA synthetase 1)
- ENAH (ENAH actin regulator)
- ZNF527 (zinc finger protein 527)
- TVP23C (trans-golgi network vesicle protein 23 homolog C)
- NCKIPSD (NCK interacting protein with SH3 domain)
- AK8 (adenylate kinase 8)
- GDPD5 (glycerophosphodiester phosphodiesterase domain containing 5)
- USP39 (ubiquitin specific peptidase 39)
- DNAH10 (dynein axonemal heavy chain 10)
- GPHA2 (glycoprotein hormone subunit alpha 2)
- RNF168 (ring finger protein 168)
- MYO1C (myosin IC)
- MED23 (mediator complex subunit 23)
- DDX1 (DEAD-box helicase 1)
- RARB (retinoic acid receptor beta)
- PRNP (prion protein (Kanno blood group))
- GTF2A1 (general transcription factor IIA subunit 1)
- CCDC14 (coiled-coil domain containing 14)
- RPL22L1 (ribosomal protein L22 like 1)
- MYBPC1 (myosin binding protein C1)
- TMEM87A (transmembrane protein 87A)
- CLMN (calmin)
- MED18 (mediator complex subunit 18)
- GATAD1 (GATA zinc finger domain containing 1)
- BCL6B (BCL6B transcription repressor)
- EFL1 (elongation factor like GTPase 1)
- ERCC3 (ERCC excision repair 3, TFIIH core complex helicase subunit)
- PCDH11X (protocadherin 11 X-linked)
- HEY1 (hes related family bHLH transcription factor with YRPW motif 1)
- MC1R (melanocortin 1 receptor)
- AHNAK2 (AHNAK nucleoprotein 2)
- LIN54 (lin-54 DREAM MuvB core complex component)
- PABPC4L (poly(A) binding protein cytoplasmic 4 like)
- RAD51B (RAD51 paralog B)
- ADAMTS20 (ADAM metallopeptidase with thrombospondin type 1 motif 20)
- B3GALT4 (beta-1,3-galactosyltransferase 4)
- ZNF750 (zinc finger protein 750)
- FOS (Fos proto-oncogene, AP-1 transcription factor subunit)
- KMT5C (lysine methyltransferase 5C)
- SUCLA2 (succinate-CoA ligase ADP-forming subunit beta)
- CLTRN (collectrin, amino acid transport regulator)
- YARS1 (tyrosyl-tRNA synthetase 1)
- PRR16 (proline rich 16)
- SAFB2 (scaffold attachment factor B2)
- WDR36 (WD repeat domain 36)
- FAM120A (family with sequence similarity 120 member A)
- ZBTB8A (zinc finger and BTB domain containing 8A)
- ATP6V0A4 (ATPase H+ transporting V0 subunit a4)
- FERMT3 (FERM domain containing kindlin 3)
- RFXANK (regulatory factor X associated ankyrin containing protein)
- TMEM131 (transmembrane protein 131)
- MRPL17 (mitochondrial ribosomal protein L17)
- CHERP (calcium homeostasis endoplasmic reticulum protein)
- FCGRT (Fc gamma receptor and transporter)
- PPP4R3B (protein phosphatase 4 regulatory subunit 3B)
- ARHGEF3 (Rho guanine nucleotide exchange factor 3)
- EIF3L (eukaryotic translation initiation factor 3 subunit L)
- UCK1 (uridine-cytidine kinase 1)
- SETD2 (SET domain containing 2, histone lysine methyltransferase)
- PDE5A (phosphodiesterase 5A)
- SARDH (sarcosine dehydrogenase)
- THAP11 (THAP domain containing 11)
- SARS1 (seryl-tRNA synthetase 1)
- ZNF460 (zinc finger protein 460)
- YTHDF1 (YTH N6-methyladenosine RNA binding protein F1)
- GPRC5B (G protein-coupled receptor class C group 5 member B)
- ACO1 (aconitase 1)
- HDGFL3 (HDGF like 3)
- GRK5 (G protein-coupled receptor kinase 5)
- TACO1 (translational activator of cytochrome c oxidase I)
- JMJD8 (jumonji domain containing 8)
- CHST13 (carbohydrate sulfotransferase 13)
- ATP6V0A2 (ATPase H+ transporting V0 subunit a2)
- H1-10 (H1.10 linker histone)
- DZIP3 (DAZ interacting zinc finger protein 3)
- CCL28 (C-C motif chemokine ligand 28)
- ARPC1B (actin related protein 2/3 complex subunit 1B)
- SFR1 (SWI5 dependent homologous recombination repair protein 1)

Gene set: RXRG
retinoid X receptor, gamma. This gene encodes a member of the retinoid X receptor (RXR) family of nuclear receptors which are involved in mediating the antiproliferative effects of retinoic acid (RA). This receptor forms dimers with the retinoic acid, thyroid hormone, and vitamin D receptors, increasing both DNA binding and transcriptional function on their respective response elements. This gene is expressed at significantly lower levels in non-small cell lung cancer cells. Alternatively spliced transcript variants have been described. [provided by RefSeq, Jun 2010] (NCBI Entrez Gene Database, 6258)
